STK3
Homo sapiens, Harmonizome dataset LINCS L1000 CMAP CRISPR Knockout Consensus Signatures

serine/threonine kinase 3. This gene encodes a serine/threonine protein kinase activated by proapoptotic molecules indicating the encoded protein functions as a growth suppressor. Cleavage of the protein product by caspase removes the inhibitory C-terminal portion. The N-terminal portion is transported to the nucleus where it homodimerizes to form the active kinase which promotes the condensation of chromatin during apoptosis. Multiple transcript variants encoding different isoforms have been found for this gene. [provided by RefSeq, Jan 2012] (NCBI Entrez Gene Database, 6788)

Link: https://ncbi.nlm.nih.gov/gene/6788
Set type: gene perturbation
Association: gene-gene associations by differential expression of gene A following perturbation of gene B
Measurement: gene expression by L1000 assay

Increased expression (250):
OXA1L, GNAS, CDC42, DSP, PCNA, ADAMTS1, TFPI2, SCGB1D2, ACLY, ENC1, KRT7, ATP8A1, TMEM45A, GRIA2, ABCA8, RNASE1, DCLK1, PMP22, PCLAF, CREB3L2, MBL2, VLDLR, SDC2, AKAP12, CCL2,
CHI3L2, BTBD3, C3, AGR2, TM4SF1, NCALD, GOLM1, AHNAK, KLF9, MAP4K4, MEF2C, RGS16, PEG10, HHEX, SCD5, ADCY9, EDEM3, ZMIZ1, SLC39A14, CCP110, COLEC12, LTF, TCTA, DNAJB6, CA12,
KRT16, F13A1, KRT6A, ATP6V0E2, MAF, HOPX, PPFIBP2, DYNLL1, XIC, CLEC2B, S100A7, ADAMTS5, SCGB2A2, STC1, UXT, THSD7A, GOLGA8H, CD14, PTPRN2, IL6ST, SCARB2, CHSY1, LAMP5, NID2, ANK2,
CCNB1IP1, PSMB5, PLK2, WASL, LAMA4, TGM2, MAN1C1, PLS3, CD34, SEC11A, LONP2, ARL6IP5, CSGALNACT1, IFI44L, ALDH3A2, GATM, TENT5A, FMOD, STMN2, TNFSF10, PON3, GPR37, SNX5, ANKRD10, GIMAP6,
ABAT, REEP5, CTNNAL1, DRC9, OAS2, UBL3, GNG11, DCT, HACD3, EHD4, SLC25A13, MRPL40, ZC3HAV1, TSPYL5, MPPED2, PRC1, NNT, SLC4A4, GYG1, SPATS2L, CNN3, CCNG1, ADGRF5, S100A4, ITGAM,
SNHG14, ATRN, H2AX, CCR1, SMAD3, S100B, UGT8, MGP, RCHY1, ANXA6, SMARCA1, PLXNC1, TPPP3, SPRR1B, SMYD2, IL6, SLC17A6, OSBPL1A, MACF1, ADGRL2, ST3GAL5, KRT17, SNRPB, FXYD5, ADAM10,
ELF5, PDGFD, HS3ST1, SCGB2A1, CAPN3, NAV3, TIMM9, RUFY3, ARHGAP44, PFKP, TMEM230, DDX42, KANK1, CCL13, CCL8, PPL, NOP10, CNTNAP2, SOBP, EMC7, GLT8D1, DEPP1, CDC42SE1, HOXD1, RCAN2,
GMPR2, APBA2, CRIP1, FAM30A, TMED3, ELAVL4, CHKA, ANKRD17, IFIT1, DEGS1, RBM23, CADM1, ASXL2, ANP32A, STK39, KRT6B, LMO2, PIK3R4, AP1S2, RFTN1, PIP4K2A, STAM, ISG15, MAPK6, PLEKHB1,
ADCY7, KRT1, DUSP1, KLHL24, RASGRP3, ZIC1, NEDD8, CASK, TASOR2, ALDH1A3, TLK2, SLPI, ZNF365, NVL, SPTSSA, F12, HPGDS, LRIG1, SENP6, H1-2, IPCEF1, NOP56, NEAT1, LIPG, FUCA1,
PLXND1, LOC283683, DUSP10, NSF, COPS2, TMEM135, DOCK9, BAALC, IDI1, DIO2, TYMS, SF3B5, SERPINE2, COG5, SELENOT, MLPH, NDP, S100A14, DYNLT1, DAD1, EMCN, LAT2, SPINK5, FN1, SYT1

Decreased expression (250):
RPS4Y1, MME, IL7R, EIF1AY, LSM5, CALB1, IGFBP2, PCP4, CDKN1B, VDAC1, PPBP, GPX2, CD52, TNNT1, LYZ, KDM5D, SCNN1A, MSMB, SORBS1, CRYBG1, SLC6A8, TPM2, SRC, ADGRG2, HEPH,
PSAP, AZGP1, LCN2, NEBL, RUBCNL, IL2RG, PTHLH, AOC1, ELF3, TSPAN8, ZNF185, NSDHL, LGALS13, DPEP1, S100P, LGALS4, AMIGO2, EIF5A, RCAN1, NTS, CEMIP, ECM1, RARRES2, S100A8, G0S2,
CELSR2, PCCA, CFD, IFRD2, SEL1L3, TNFRSF25, CHRDL1, RTN2, BTG1, DKK3, KLF11, DGKZ, LGALS3, U2AF1, CDH17, ALDH5A1, BBLN, MDK, SMARCD2, GAS1, PF4, PHLDA1, PIP5K1B, PFKFB3, HMGB3,
PELI1, LCK, UFM1, GPR137B, MICALL2, TSPAN13, NQO2, PPDPF, LCP1, AK4, SERPINA1, KLF10, ALDH2, ATF3, TST, MTMR11, FBXO21, XK, DDX3Y, TNS1, TGIF1, CCL20, MT1X, AKR7A3, DCXR,
KRAS, ZBTB18, CD58, PPP2R3B, STAG2, PRKAR2B, TESC, ATP2B1, ERAP1, SOX2, MN1, MT1H, DDIT4, CAV1, ADD3, EIF4EBP1, CLU, CXCL9, HNRNPH3, FNBP1L, SDC4, AVPI1, THY1, LTBP4, LST1,
GDF3, CYBB, GGH, UPP1, SERINC5, KRT20, BGN, CETN2, PENK, AREG, OLFM4, NPTXR, LRP4, TNFSF13, FABP1, RGCC, FGFR3, L1TD1, CYP4B1, GUK1, CAST, MT1HL1, DNTT, DHDDS, FHOD3,
CHEK1, SORBS3, FTH1, BIRC2, DNAJC12, KRT23, LEFTY1, COL17A1, BAMBI, HAUS7, ACE2, H1-10, MYBL2, SELENBP1, NHS, SPAG5, MMP12, GLUL, SMCO4, GAS6, RRAS2, IVNS1ABP, ID1, EPHB4, FLNA,
CES1, HBD, MSLN, RAB11FIP1, PPP1R1A, DES, ASS1, NUP93, MGLL, GMDS, DIAPH2, BLTP2, SLC6A14, DAXX, GLG1, NUDT1, ALAS2, PSPH, OXCT1, SLC1A5, FECH, EDEM1, CHD1, CXCL14, MMP3,
NOTCH1, IFITM1, BANF1, SLC7A11, WFDC1, PRR5, LAPTM4A, EPB42, PCSK1N, REX1BD, TAPBP, NANOG, ORC1, ZFP36L1, HBQ1, PDZK1, MXI1, IL15, SPINK1, PLAUR, RASGRP1, LAGE3, TFDP2, ZC3H13, WIPI2,
OSBPL8, BRCA1, CARD10, TRIP10, PRKCB, HNRNPL, SPRY2, HAT1, AOC3, RNH1, BNIP3L, PRUNE2, CNTN1, BIK, GALNT6, LIMS2, NLRP2, OSBPL11, CEACAM5, DGKA, PSMB10, AGRN, CHKB, GNA11, NADK
